BRD-K04887706_AKT-inhibitor-1-2_BT20_3_h_10_um
Homo sapiens, Harmonizome dataset LINCS L1000 CMAP Signatures of Differentially Expressed Genes for Small Molecules

Set type: small molecule perturbation
Association: gene-small molecule associations by differential expression of gene following small molecule perturbation
Measurement: gene expression by L1000 assay

Increased expression (27):
TIPARP IGHM DEPP1 PHLDA2 EGR1 SLC19A2 EPS8 SERPING1 DST SELENOP GEM CDKN1B SPTSSA KLF9 KRT23 UGCG CDK5R1 1060P11.3 SC5D VTCN1 IDS VAV3 NRN1 PEG10 PTN
EGR3 NEAT1

Decreased expression (23):
- MUC16 (mucin 16, cell surface associated)
- SLC39A8 (solute carrier family 39 member 8)
- PIK3C2B (phosphatidylinositol-4-phosphate 3-kinase catalytic subunit type 2 beta)
- BABAM1 (BRISC and BRCA1 A complex member 1)
- CEACAM5 (CEA cell adhesion molecule 5)
- ID1 (inhibitor of DNA binding 1)
- MRPL34 (mitochondrial ribosomal protein L34)
- KLF5 (KLF transcription factor 5)
- ALDH3A1 (aldehyde dehydrogenase 3 family member A1)
- LYZ (lysozyme)
- ALDH1A1 (aldehyde dehydrogenase 1 family member A1)
- GPX2 (glutathione peroxidase 2)
- AKR1B10 (aldo-keto reductase family 1 member B10)
- SFN (stratifin)
- PTX3 (pentraxin 3)
- PLOD2 (procollagen-lysine,2-oxoglutarate 5-dioxygenase 2)
- TLE4 (TLE family member 4, transcriptional corepressor)
- HOXA5 (homeobox A5)
- CSTA (cystatin A)
- S100P (S100 calcium binding protein P)
- KRT13 (keratin 13)
- KRT6A (keratin 6A)
- HBB (hemoglobin subunit beta)
